Gene set: B4GALNT3
Species: Homo sapiens
Database: Harmonizome dataset LINCS L1000 CMAP CRISPR Knockout Consensus Signatures
Description: beta-1,4-N-acetyl-galactosaminyltransferase 3 (NCBI Entrez Gene Database, 283358)
Link: https://ncbi.nlm.nih.gov/gene/283358
Set type: gene perturbation
Association: gene-gene associations by differential expression of gene A following perturbation of gene B
Measurement: gene expression by L1000 assay

Increased expression (250):
SFN, S100A2, S100A9, KRT14, CSTA, KRT17, SPRR1B, KRT6B, DEFB1, KRT16, SERPINB2, KRT6A, HNMT, CXCL10, TACSTD2, ADO, ARPP19, RNF167, CXCL13, IL1RN, H2BC12, CHAC1, CD14, CXCL11, CD55,
CLEC7A, S100A8, SMPDL3A, KYNU, SGMS1, CTSH, PERP, KRT5, CXCL9, DSP, ALDH1A3, CHIC2, LCN2, GZMA, EGR2, UBE2D1, SPRR1A, CD69, KRT10, TGFBI, DCK, CLEC2B, MET, MS4A4A, SPRR2B,
STAM, ABCG1, TIMM9, MS4A6A, C1QB, HS2ST1, KRT1, IL2RB, PKP1, ABI1, RIN2, ARHGEF12, CCL20, S100A14, PI3, ME1, C1QA, NAV3, LGALS2, SAR1B, ODC1, BIN2, CYTH1, BAG2, TM4SF1,
SLC25A46, LAPTM4B, NRBF2, LAMC2, IGFBP1, TLR4, FGFR1, GCLC, CITED2, BPGM, TGM2, CALML3, GSTA4, PSMD10, CRCT1, PLBD1, CRYL1, SHTN1, LYPD3, AKR1C2, CTH, CD2, CCDC6, FABP5, GIMAP6,
RC3H2, BCAT1, PTP4A1, INHBA, ASNS, BMI1, TMEM176B, SLC7A11, PICALM, AHNAK2, TCTA, SLC19A2, NBAS, ACSL4, ADARB1, TUG1, TNFAIP3, YME1L1, FN1, TMEM267, AGT, RIT1, CA12, RNASE6, SLC38A6,
SH3BP4, SLPI, MAFB, UBL3, AKR1B10, DUSP2, AVIL, LAMB3, TSC22D1, PRAME, MAPK6, CD59, GNAO1, EREG, CDA, MMP10, SRP72, PRF1, TYMP, INPP5A, LAMP2, TAX1BP3, SCAND1, MGAT2, IFI44L,
GZMK, PIR, CCNB1IP1, BMAL2, FRS2, ITGAM, PPL, TDO2, LCP2, CCL4, DSG1, BACH1, CHST2, IFI27, NCF2, HOPX, PSEN1, DDX11, COA3, BNIP3, PHACTR2, ZNF266, HP, XCL1, TSKU,
RAB9A, FRMD4B, SMS, PLXDC1, PSMD3, FCGR2B, CD8A, NRIP1, TSPAN8, PRUNE1, TUBB2A, CCL13, BCL2A1, CXCL1, DNAJB9, SPTSSA, ATP6V1D, CNTN1, LTN1, CYP1B1, SQLE, CXCL3, IDO1, JARID2, RFK,
ATXN1, GPR88, WASL, PRSS23, TARS1, RAD23B, CD84, CRTAM, CD163, YIF1A, PYGL, SELENOP, TES, RTP4, AP1S2, ZNF410, COMMD3, TMED7, RBM7, HSPA6, G0S2, YBX3, GALNT1, SERPINB5, SERPINF1,
LGALS8, MPP1, DHRS9, PPIC, RCHY1, FCGR2A, CCR1, AZI2, LYST, MARCHF7, ATP10D, YAP1, NEU1, AKR1C1, ELOVL5, SC5D, TRIB2, CTSL, SGPL1, MNDA, KDELR3, DLEU1, DDIT3, INPP4B, CLEC4A

Decreased expression (249):
BMP4, EIF5A, MBOAT7, KRT20, OLFM4, TPM2, CASP2, FHL1, CXCL12, ADIRF, EEF1A2, RBM34, ID1, MT1E, TFF1, NEBL, MSLN, BMP7, ATP8B1, NTS, SLC12A2, ALCAM, MAT2A, SFRP1, HELLS,
MT1F, BHLHE41, NPTX2, ADD3, EIF2S3, LMO3, PFKFB3, ITM2C, CFD, MT1X, BMP2, TIMM17B, ZNF160, PBX1, ESR1, PDE8B, CTSE, ATP1A2, CRABP1, SPARC, HNRNPL, ZNF721, PADI2, PRKAR2B, CEBPA,
MME, ISYNA1, MYBL1, SV2A, KCNJ16, GAS1, MT1M, TFF3, CEACAM5, MYH11, MT1H, HYOU1, MT1G, SYT1, ID3, DTX4, CXADR, U2AF1, SORBS3, PPP1R16B, PDE4B, FGFR3, LMNB1, PRR11, LGALS1,
PRSS16, NTRK2, EDN3, CXCL14, SCGB2A2, PTCH1, VIM, TACC1, FOLR1, CTBP2, SPRED2, HBB, FIS1, JCHAIN, LY75, FCGBP, SH2B2, ATP10B, CCK, DKK3, HAUS2, LIN28A, LAMP5, RAB29, NRGN,
MT1HL1, TFDP1, NDNF, WEE1, PDGFRL, RAB15, DOK5, CA2, GPA33, MUC2, NES, DUOX2, COL10A1, SCUBE2, OLFML3, LGALS4, FBXW12, E2F2, ELAPOR1, LY6E, PLPBP, SCGB1D2, TG, FBP1, NPIPB3,
ARFGEF1, CCNF, PNMA8A, ECM1, SEMA5A, PIK3C2B, SSPN, PCSK1N, ANKRD11, RPS6KA1, ADAT1, LRP4, FXYD6, NR2F1, PPFIBP2, TWIST1, NANOG, MEF2C, PLSCR4, TMEM63A, FOXE1, PDGFRA, NLRP2, ADGRG6, RNF128,
HILPDA, IGSF1, HSPB1, EPCAM, VCL, SPINK1, XRCC2, KCNQ2, TGFBR3, SEMA6A, MZT2A, ZMYND8, KRT8, MYBPC1, TCF7, MKNK2, SSBP2, EIF4EBP1, POLR1B, SLC22A17, CLC, PIP5K1B, ADH1B, L1TD1, TCEAL2,
CLU, FAM107A, POU5F1B, PPP2R3A, KCNK12, PF4, F3, SLC17A7, CHRM3, SNX5, CBFB, HMGCS2, RAB3B, SLCO3A1, IRX5, GTF2H3, MAN1C1, SLC1A1, MCM4, CA4, ARNT2, SPTBN1, ZNF423, WFDC1, SNTB2,
PRKACA, TSPAN13, JAM2, ORAI2, AK5, DEFA5, LRRFIP1, PLA2G2A, TNNT1, CRIP2, BAX, SCPEP1, GREM1, LEFTY1, PXDN, FABP6, CRABP2, NKX2-1, VAMP1, RAP2A, RBBP4, PRMT2, SCNN1A, MRC2, BBX,
GPM6A, MMP3, PLXNB1, DNAJA3, TCEA1, CNN2, C7, INSR, AKAP1, SHCBP1, PCLO, PDIA3, SUSD4, ARHGEF10, RETREG1, FRZB, DHRS3, HPGD, HHEX, GDF3, SLC26A4, CRHBP, NME3, SALL2
